Gene list: 2-aminobenzenesulfonamide-3063
Species: Homo sapiens
Database: Enrichr library Old CMAP
Set type: genes differentially expressed after treatment with a drug or compound
Resource: http://www.broadinstitute.org/cmap/

Up-regulated or higher (100):
DRD1, HOXB1, NPPA, CCDC181, KLHL22, TRIL, PMS2P3, BBLN, OAS1, SORBS2, MPPE1, FGFBP1, BTG3, RERE, NPPC, TAS2R1, HRG, SYP, SIGLEC8, TLX2, UGT2B17, PCDHB17P, TPMT, KCNA5, TMT1A,
CCL21, TRO, DCC, NMUR1, CD209, CAV2, CDH6, TNFRSF10D, MEG3, KIF25-AS1, PALLD, IGL, NR2F2, APOA4, ACTA2, PSORS1C1, HEYL, HTR1D, UGT2B15, ARPP21, MBNL1, GABARAPL1, EFCAB11, MAOA, ESR1,
IL36RN, MORC1, SLC2A11, COL10A1, PPIC, TJP3, TSBP1, AQP1, WNT8B, KCNC1, CRAT, LOC100288941, HS6ST1, KNG1, CALD1, CSH2, TRAF1, MCAM, CYP7B1, CXCL13, APPBP2, GPR157, SPIB, SPTBN5, DST,
DLC1, PON3, TK2, OTUD7B, CYP2J2, NF2, EPB41, UNC119, TRIM3, TMEM51, GNA11, LRP1, COPE, FCAR, ALOX12P2, TG, PKP3, SCGB2A1, ATP13A2, PPP1R3A, LGALS2, RIBC2, CDH10, SPARCL1, NFKBIB

Down-regulated or lower (100):
- ABCC2 (ATP binding cassette subfamily C member 2)
- ABL2 (ABL proto-oncogene 2, non-receptor tyrosine kinase)
- ADAMTS5 (ADAM metallopeptidase with thrombospondin type 1 motif 5)
- AGO4 (argonaute RISC component 4)
- AGT (angiotensinogen)
- AMPH (amphiphysin)
- ANKRD55 (ankyrin repeat domain 55)
- APOBEC2 (apolipoprotein B mRNA editing enzyme catalytic subunit 2)
- BGLAP (bone gamma-carboxyglutamate protein)
- BHMT2 (betaine--homocysteine S-methyltransferase 2)
- C1orf35 (chromosome 1 open reading frame 35)
- C3orf18 (chromosome 3 open reading frame 18)
- C4BPA (complement component 4 binding protein alpha)
- CACNB4 (calcium voltage-gated channel auxiliary subunit beta 4)
- CBLIF (cobalamin binding intrinsic factor)
- CBR3 (carbonyl reductase 3)
- CDY1 (chromodomain Y-linked 1)
- CFP (complement factor properdin)
- CLEC4E (C-type lectin domain family 4 member E)
- COL19A1 (collagen type XIX alpha 1 chain)
- CTSO (cathepsin O)
- DCAF13 (DDB1 and CUL4 associated factor 13)
- ERICH1 (glutamate rich 1)
- EXD3 (exonuclease 3'-5' domain containing 3)
- EXO5 (exonuclease 5)
- FAM120C (family with sequence similarity 120 member C)
- FANCC (FA complementation group C)
- FBXL7 (F-box and leucine rich repeat protein 7)
- FER (FER tyrosine kinase)
- FGGY (FGGY carbohydrate kinase domain containing)
- FHIP2B (FHF complex subunit HOOK interacting protein 2B)
- FKBP9 (FKBP prolyl isomerase 9)
- FOXO4 (forkhead box O4)
- FURIN (furin, paired basic amino acid cleaving enzyme)
- GARRE1 (granule associated Rac and RHOG effector 1)
- GIT1 (GIT ArfGAP 1)
- GLRA1 (glycine receptor alpha 1)
- GPC3 (glypican 3)
- GPR68 (G protein-coupled receptor 68)
- GPRIN2 (G protein regulated inducer of neurite outgrowth 2)
- GRPR (gastrin releasing peptide receptor)
- GTF2IRD1 (GTF2I repeat domain containing 1)
- H1-5 (H1.5 linker histone, cluster member)
- HOXD10 (homeobox D10)
- HROB (homologous recombination factor with OB-fold)
- HSPA1L (heat shock protein family A (Hsp70) member 1 like)
- IBSP (integrin binding sialoprotein)
- IFNA14 (interferon alpha 14)
- KL (klotho)
- LIMD2 (LIM domain containing 2)
- LOC100286895 (cell division cycle 27 homolog pseudogene)
- LOC100288007
- LOC730227
- LPAR3 (lysophosphatidic acid receptor 3)
- LTBP2 (latent transforming growth factor beta binding protein 2)
- LY6G6C (lymphocyte antigen 6 family member G6C)
- MEP1B (meprin A subunit beta)
- MOK (MOK protein kinase)
- MS4A4A (membrane spanning 4-domains A4A)
- NOD1 (nucleotide binding oligomerization domain containing 1)
- NOL10 (nucleolar protein 10)
- NTN1 (netrin 1)
- NUDT2 (nudix hydrolase 2)
- P2RY11 (purinergic receptor P2Y11)
- PBOV1 (prostate and breast cancer overexpressed 1)
- PDE7B (phosphodiesterase 7B)
- PIGQ (phosphatidylinositol glycan anchor biosynthesis class Q)
- PLA2G15 (phospholipase A2 group XV)
- PROX1 (prospero homeobox 1)
- PSG4 (pregnancy specific beta-1-glycoprotein 4)
- QSER1 (glutamine and serine rich 1)
- RASAL2 (RAS protein activator like 2)
- RNF126P1 (ring finger protein 126 pseudogene 1)
- RPL23AP53 (ribosomal protein L23a pseudogene 53)
- SLC12A8 (solute carrier family 12 member 8)
- SLC25A23 (solute carrier family 25 member 23)
- SLC2A8 (solute carrier family 2 member 8)
- SLC3A1 (solute carrier family 3 member 1)
- SLC5A2 (solute carrier family 5 member 2)
- SPACA9 (sperm acrosome associated 9)
- SYCP2 (synaptonemal complex protein 2)
- SYNDIG1 (synapse differentiation inducing 1)
- SYNJ2BP (synaptojanin 2 binding protein)
- TBKBP1 (TBK1 binding protein 1)
- TBX19 (T-box transcription factor 19)
- TESPA1 (thymocyte expressed, positive selection associated 1)
- TFAP4 (transcription factor AP-4)
- TNFRSF12A (TNF receptor superfamily member 12A)
- TRAF2 (TNF receptor associated factor 2)
- TRPS1 (transcriptional repressor GATA binding 1)
- TSC22D4 (TSC22 domain family member 4)
- TSPAN2 (tetraspanin 2)
- USP18 (ubiquitin specific peptidase 18)
- USP53 (ubiquitin specific peptidase 53)
- VNN1 (vanin 1)
- ZNF155 (zinc finger protein 155)
- ZNF16 (zinc finger protein 16)
- ZNF32 (zinc finger protein 32)
- ZNF415 (zinc finger protein 415)
- ZNF492 (zinc finger protein 492)
